# BRD-K08417745_SID 26681509_HCC15_6.0_h_88.8_um

Organism: Homo sapiens
Source: Harmonizome dataset LINCS L1000 CMAP Signatures of Differentially Expressed Genes for Small Molecules
Set type: small molecule perturbation
Association: gene-small molecule associations by differential expression of gene following small molecule perturbation
Measurement: gene expression by L1000 assay

Increased expression (50):
RTN1, MT1M, IGKV1-5, MT1X, IGHM, TRD, PLEKHM1, RNASE4, ST6GALNAC5, MTSS1, MT1E, CBS, PHGDH, FXYD6, TSC22D3, 1060P11.3, MT1G, PEA15, AKR1C1, ZNF232, SCN3A, CPE, C6orf62, SYBU, MT1F,
RTN2, ALOX15B, SOX9, AGTR1, MCL1, CD40, HERPUD1, SHC1, PCK2, H1-0, AKR1C2, NELL2, MARCHF6, SDC4, NIT1, FUT1, AHR, SLC30A1, NTRK2, JCHAIN, GCH1, IGKV4-1, MEIS1, ASNS, TRDV3

Decreased expression (47):
ABCC5 ABHD2 ACSL1 AK4 ASAH1 ATF5 ATP6V1D COL5A1 CXCL1 DAB2 DPYD FBXO11 FGFR3 FLNB GBE1 GOLGA8A HSD17B11 IL1R2 KPNA4 LDHB LTF MITF MLANA NID2 P4HTM
PCYOX1 PDLIM1 PI3 PLAT PLBD1 PLOD2 PRAME RARRES1 S100A12 S100A2 S100A9 SATB2 SLC35F2 SPINK2 SPINK5 SPRR1A SPRR2B STEAP1 TCN1 TYRP1 WNT5A ZBTB38
